Organism: Homo sapiens
Source: CM4AI KOLF21J CRISPRi Gene Perturbation Atlas, Harmonizome

Up-regulated genes (260):
AASS, ABCC3, ABCC5, ABRA, ADGRD1, ADRB3, ADSL, AKAP14, AKNAD1, ALAS1, ALAS2, ALB, ALDH1L1, ALOX15B, ANKRD22, ANKRD30B, ANKRD62, AP4M1, APOH, ARHGDIG, ARMH1, ARRB2, ASB18, ASGR2, ASIC4,
ASPA, ATP6V0D1, BRK1, BTF3, BTK, C11orf52, C11orf87, C11orf91, C17orf107, C1RL, C2CD4D, C6orf58, CALML6, CALU, CBX8, CCDC148, CCDC42, CCIN, CCN3, CELA3A, CES4A, CFAP299, CFAP47, CHAC1, CLDN34,
CLEC4D, CLEC4G, CNTFR, COL11A2, COX8C, CPSF3, CTSF, CYP2C19, CYP2E1, CYP3A43, DMRT1, DNAJC22, DNALI1, DTX3, DYNLT2, EDN2, EMILIN1, ESPNL, EVPL, F10, F2RL3, FAM153A, FAM167B, FAM186A, FANCB,
FCN3, FETUB, FGFBP1, FLI1, FPR1, FRK, GADL1, GALNT5, GARIN1A, GARIN6, GATA5, GBX2, GDF7, GDF9, GID4, GNAI2, GNG8, GOLGA6B, GOLGA8N, GRAPL, GRIN1, GRM6, GTF2B, HAO2, HCRTR1,
HMGB4, HRG, HTR1B, IHO1, IL16, IL31RA, INPP5E, ISM2, ITGAM, ITM2B, ITPKA, KCNE2, KCNIP3, KCNJ8, KCNK16, KLF17, KLF2, KLF4, KLK5, KRT17, KRT86, KRTAP2-3, LAIR1, LAMTOR4, LCN15,
LEP, LHX2, LINC02798, LYLDT1, MAGED4, MAMLD1, MAPK8IP1, MB, MED4, MEPE, MIP, MMP11, MPG, MPL, MS4A12, MS4A4E, MS4A6E, MYBPC3, MYMK, NACAD, NAT10, NCOR1, NDUFV1, NFE2, NFILZ,
NHLH2, NHLRC4, NOD2, NOTO, NPFF, NPSR1, NR4A2, NUDT18, NUP62, NXPE1, OPRL1, OR1B1, OR2A14, OR52N5, OR6B1, OSBPL11, OXA1L, P2RX3, P2RX7, P2RY13, P2RY8, PAX2, PAX6, PCDH12, PCDHB6,
PDE1B, PDLIM7, PGM2L1, PHF13, PIWIL3, PKD2L1, PLA2G12B, PLVAP, PRSS22, PRSS3, PTGDR, PTGER2, PTK6, RAB27B, RAD21L1, RAD51AP2, RAD9B, RAMP3, RAX, RESP18, RFT1, RFTN2, RGCC, RHCG, RNF17,
ROBO4, RPL13, RPL13A, RPS7, RSAD2, S100B, SACK1H, SCG2, SERPINA11, SF3B6, SFTPB, SLC12A1, SLC22A13, SLC23A1, SLC2A2, SLC35B4, SLC35G5, SLC49A3, SLITRK1, SLTM, SMARCA5, SMIM32, SNX30, SOX12, SP6,
SPACA3, SPINK13, SPON2, SRD5A2, SST, SUFU, TBC1D3I, TECRL, THUMPD2, TIE1, TM4SF1, TM4SF20, TM7SF2, TMEM176B, TMEM191B, TMEM31, TMEM40, TMPRSS11D, TMPRSS5, TMSB4X, TNFRSF25, TUBA4B, UBE2L5, UBE2L6, VCAM1,
VXN, WDR64, ZC3H11B, ZFAND6, ZNF222, ZNF266, ZNF285, ZNF467, ZNF76, ZNF843

Silenced gene: FNDC11
